# Cell-essential genes in D341 Med

Organism: Homo sapiens
Source: BioGRID ORCS
Library: Avana (CRISPRn, knockout, Cas9)
Format: Pool, negative selection
Genes scored: 17670
Analysis: CERES
Hit criterion: Score.2 (FDR) < 0.05
Study: Meyers RM (2017), PMID 29083409

To identify gene hits at an FDR < 0.05, ORCS estimated FDRs for the CERES Avana dataset using customized gold-standard positive and negative sets of genes. The custom positive set included genes essential in at least 90% of cell lines in both the CERES Avana dataset (PMID:29083409) and the 10 lines included in Bertomeu et al. (PMID:29038160). The custom negative set included genes essential in zero cell lines from one of the two datasets and in <=10% of the other dataset.

Hits (1906):
RAN, POLR2L, SNRPD1, PHF5A, GINS2, SARS1, PSMD14, UTP4, WEE1, POLR3A, YARS1, PSMA1, EIF2S1, TBC1D3C, KIF11, TRMT112, MASTL, RPL12, ATP6V0C, CDC123, DYNLRB1, SNRPF, RFC2, TSR1, UTP15,
PSMA6, PSMD7, AIRIM, SNRNP200, RPS20, BUB3, DBR1, ESPL1, DONSON, DTYMK, RPS11, CCT3, RPL18, EEF2, NEDD1, PSMA2, RPL37, RUVBL1, WDR43, CDK7, SF3A1, RRM2, SMU1, LUC7L3, CDK1,
PAFAH1B1, FARSB, PRPF19, ANKLE2, POLR2E, RPS13, MAK16, DDX55, RPS29, PPWD1, XPO1, PSMB5, NIP7, POLR2A, VCP, CHAF1B, PSMB3, TOP2A, TARS1, LSM2, ALDOA, RCC1, MTBP, GINS1, DDX56,
PDRG1, SPC24, SNRPB, SF3B4, PSMA3, CDCA8, PSMA5, KPNB1, ACTL6A, POLD3, KARS1, SMC2, LYRM4, AURKB, SF1, MCM5, CDC16, AARS1, RPL23, PCNA, CPSF4, SS18L2, TRAPPC1, ATP6V1F, ZMAT2,
CCT4, NEDD8, CLNS1A, EXOSC8, PLK1, RPA1, TXN, BUD31, POP5, CDC27, RRM1, TUBB, RPS16, POLR3B, WDR82, RPL4, RACK1, RBM22, DHX37, CDC45, POLR1A, HNRNPH1, POLR1C, PRPF8, TRAPPC3,
RPS6, RPL7, GUK1, METTL16, TRRAP, HNRNPK, COPB2, ECD, NARS1, RPL11, PELP1, INTS11, NOP58, DUT, RPL9, POLR3K, POLR3H, CHEK1, RNGTT, COPB1, CDC23, TXNL4A, RUVBL2, ECT2, DPAGT1,
SYS1, DNAJC17, SAE1, RPP21, XAB2, POLR2I, MCM7, CDK9, RABGGTA, THAP1, ETF1, POLR2J, ATP6V1B2, DDX49, SF3B3, SRSF2, SPOUT1, COPS5, CENPN, CARS1, RRP12, ANAPC11, GGPS1, DHX33, RPL19,
VPS25, HSPA9, POLR2B, XRCC6, SEC13, NCBP2, LRR1, SNRPD2, RABGGTB, SF3A2, NXT1, TAF1C, RPS9, PWP2, ELOB, ALG11, MTOR, WDR12, CCT2, SBDS, PSMA4, RPL8, PUF60, SDE2, CDC7,
TRNT1, ZPR1, UBTF, LSM8, CDAN1, SNRNP25, ATP6V0B, PRPF31, CENPK, RPL14, ISCU, DYNC1H1, POLE2, TINF2, POLR3F, NUDT21, RPLP2, COPS6, PRC1, YJU2, BUD23, UTP20, CRCP, GTF2A2, NOP56,
SMC3, PRELID1, DDB1, POLE, MIS18A, EMC3, TONSL, EIF3A, BIRC5, HAUS5, PSMB6, TIMELESS, H3C15, WDR18, DDX54, NSF, NOP2, PRIM1, AFG2B, WDR55, GEMIN5, UBE2M, ORC6, CSE1L, MRTO4,
DNAJC9, SUPT6H, URB1, SSU72, QARS1, SSRP1, RSL24D1, ISY1, RPS15A, FOXD4, NCAPG, THOC7, BUB1B, CNOT3, TANGO6, RBM14, MTREX, NOL10, POLR2D, NELFB, GAPDH, TICRR, U2AF1, RSL1D1, RPL24,
CIAO3, DHX15, SNRPE, CDC20, NCBP1, RFC3, RPL31, SFPQ, CTCF, SRSF3, COPA, SLU7, RPL10A, NACA, POLD1, PPP4C, TUBGCP2, EIF3I, IARS1, UBL5, SEPHS2, RPL3, CWC22, EIF4A1, FBL,
RPL32, SF3B5, COPS3, PSMB4, ERH, SRSF7, DDX41, GSPT1, CDC5L, NOC3L, MAD2L2, DDX10, RPP40, PSMD6, MARS1, RAE1, IMP4, ELP6, PDCD2, TUT1, PRMT1, NMD3, NUP133, CDIPT, RPS19,
INTS3, SNRPC, NRDE2, GTF2B, RPL27A, INTS6, PRPF6, USP5, NOP10, PRPF38A, ANAPC2, EIF5, RPL27, CLP1, SNRNP35, GPN2, RPL18A, CKAP5, ZBTB11, ELP5, OSGEP, RNPC3, ARL2, TBC1D3H, PSMD4,
LSM7, RPL5, MED11, KIF23, BCL2L1, HEATR1, NCAPD3, BRIX1, HYOU1, CAPZB, CHERP, WDR1, PSMA7, FAU, ATP2A2, SNRPA1, PRMT5, GPN1, PSMD1, SNW1, YKT6, BYSL, SNRNP70, WDR75, PFDN2,
WDR77, EIF3CL, RPS27A, NUF2, DHDDS, DTL, MCM2, BORA, TMA16, SF3B2, POLR2C, RBM25, TIMM10, TOP3A, SBNO1, PDCD11, PPA1, DYNC1I2, SRP54, HARS1, CPSF1, TRIAP1, BRF2, PRELID3B, TTC27,
MVK, EIF1AD, MED30, SEH1L, ATP6V1A, RPS28, EIF4A3, EXOSC5, RPLP0, RBBP5, MMS22L, RAD21, MDN1, NUP43, PABPC1, CHMP2A, WARS1, PAM16, PPP2CA, SRSF11, ARIH1, SRBD1, SYMPK, WDR74, RMP64,
MYBL2, PLK4, PSMC3, RPS17, EIF3E, CFAP298, H2BC11, POLR1B, NAA50, DAD1, USP36, LTO1, RPS25, CENATAC, TUBG1, HINFP, NDC80, NUP85, POLR2G, SNU13, INTS9, CHMP4B, NFS1, PSMD3, ELP1,
POLR1E, RPP30, ELP3, MCM4, HSPA5, FCF1, TAF6, DDX47, RACGAP1, EIF2B3, WDR5, RPS8, MED8, NUP93, ANAPC4, PAK1IP1, PRPF38B, URM1, PSMD13, RBM8A, COPZ1, NOL9, LONP1, CHAF1A, U2AF2,
RPA3, SEC61A1, LSM3, MAD2L1, DCLRE1B, HDAC3, ILF3, RPP14, PMPCB, IMP3, CHMP6, EIF3G, IPO11, CTU2, GPN3, UFD1, NOP16, DPH3, RPF2, PSMD2, UBE2I, MIS18BP1, DMAP1, PSMG4, RPS3,
GTPBP4, UBA3, MIS12, RPL17, SNRPG, SRP14, YRDC, NCAPH2, EMC7, TRAPPC4, MYC, WDHD1, PCF11, NOP9, PES1, ACTR6, MCM6, UBA2, XRN2, PPP1R15B, CSTF1, ZNHIT2, PSMB2, EXOSC4, ARCN1,
SNAPC5, PSMC5, EIF3B, SHQ1, RPS24, EXOSC2, ZMAT5, TRAIP, NAA15, SENP6, HSPE1, AQR, RBM19, NPLOC4, DCTN5, UPF1, CHCHD4, NOB1, SNRNP27, EPRS1, INTS1, RPS14, RPL38, NXF1, CLTC,
RTCB, BCLAF1, BRD4, RPS18, JAZF1, TTI1, IARS2, SNAPC1, PMF1, CCNA2, CDT1, ABCE1, UPF2, NOL6, FNTB, NIFK, METTL14, RRS1, GARS1, DHPS, EIF5A, LETM1, CNIH4, WBP11, TERF2,
TOMM22, GTF2E1, NOP14, DHX8, RPL7A, URI1, NAE1, INTS5, NCAPG2, GINS3, IK, RPAIN, VARS1, SNRPD3, EIF3H, GRWD1, KTI12, CPSF2, PRPF4, NUTF2, CIAO1, NRF1, RRP1, OIP5, SRRM1,
TUBGCP4, POLR3C, KRI1, EIF2B2, CRNKL1, SNAPC3, SPC25, CFL1, GRPEL1, CYCS, CENPW, GEMIN6, ILF2, RBM28, GINS4, HJURP, SAP30BP, AK6, RBM39, PDAP1, RPL36AL, RAD51, PCID2, NAPA, CEP43,
PPP1R7, ZNF492, NAT10, PPY, SGF29, DDX23, KRR1, NUP214, EXOSC6, LARS1, ATR, CPSF3, HSPD1, ZNF830, TCP1, NSA2, MED4, SMG1, ARMC7, RPL37A, TUBGCP3, CDC37, RPS23, AHCTF1, COPG1,
XRCC5, RPLP1, INCENP, NUS1, NUP98, TBCA, RFC5, YARS2, MNAT1, TPI1, HNRNPC, DARS1, RPS12, GNL2, NVL, SAP18, TMED7, VMA12, ROMO1, VHL, RBMXL1, MICOS10, MEPCE, CCT8, BMS1,
EIF6, KRTAP4-2, TARDBP, RBBP6, PKM, SCFD1, SMARCB1, HAUS1, POLR2F, EXOSC10, PPP1R10, ST20-MTHFS, RPL13, PSMG3, EP400, H2BC4, GNB1L, AURKA, AGAP6, DCTN6, RBBP4, IPO13, TBCB, CINP, TTF2,
PPP2R3C, CSNK2B, PHB2, DDX42, SASS6, CCT5, UQCRH, RPA2, HMGCS1, RIOK2, KANSL3, H2BC13, TRAPPC11, CCND2, POLA2, PPP1R8, TXNRD1, GET3, TAF5, PSME1, SPRTN, ZNF559, EIF3D, SNAPC2, POP7,
BANF1, TOPBP1, SART3, EWSR1, EMC1, CDC6, MED17, MDM2, EIF3M, SUPT16H, MFAP1, SRSF1, RBM17, PPAN, MRPS21, SMC4, NOC4L, NCAPD2, CDK6, RPL35, CUL2, RANGAP1, PSMC1, SLC7A6OS, SOD1,
RPAP1, RPL15, MAGOH, U2SURP, GMPS, DDX24, TOMM40, TAF7, PDCD6, RPL26, PLRG1, UBE2D3, NSMCE1, SPDYE1, NMT1, IFITM2, RPN1, TAF2, TYMS, WDR3, ZBTB35, ALG14, POLR2K, KIN, MOCS3,
XRCC3, PPARGC1B, UBE2L3, OTOP1, RUMY2, PMPCA, ESF1, NUP160, RPP25L, RIOK1, PABPN1, KAT8, PREB, POLR1H, RNMT, DOHH, TTI2, NRBP1, RPS5, PAXBP1, MPHOSPH10, CEBPZ, CDC73, SF3B1, KRABD5,
LSG1, CCNH, ATP6V1C1, COG3, ELAC2, EIF2B1, TIMM44, WDR24, CENPH, XRN1, TUBGCP5, PKMYT1, RIC1, ATL2, TPX2, TAF10, DSN1, EIF4E, ATP6V1G1, SLC35B1, SF3A3, PSMC2, EBNA1BP2, TIMM13, NLE1,
ZC3H18, MRPL33, POLR2H, ELP2, SEC61G, HNRNPM, METTL3, TBCD, ACTR10, EEF1G, FIP1L1, H2BC14, HNRNPU, RBBP8, ESS2, TOP1, RAD9A, CEP131, UBR4, SRP72, ZNHIT6, OTX2, NUP88, PTPN23, LRRC37A3,
VMP1, HNRNPL, AFG2A, TBL3, RPAP2, RRN3, EFTUD2, TPT1, CCDC174, NOL12, PHB1, SMN2, SUPT5H, ACTR8, RTTN, VIRMA, IPO7, UTP3, RARS1, SEPSECS, CDK11A, NHP2, RPL23A, PTBP1, TXNL4B,
GTF2H1, MCM3AP, ALG2, POLR1F, THG1L, POT1, POLD2, INTS4, SYF2, SACM1L, POP1, NSMCE3, TTC4, PGS1, TUBA1C, SRFBP1, COPE, ATF4, TEDC1, RTEL1, GTF2H4, TAMM41, PSMG1, TNPO3, VPS28,
SINHCAF, WDR70, NUBP2, DDX27, MAU2, COPS4, CACTIN, OR4F4, OR7A17, MYBBP1A, EIF3F, TBC1D3B, SPDL1, PPP1R11, CIAO2B, DNM2, UBE2N, AQP7, GGTLC2, GTF3A, LSM6, KIF18B, PSMC6, YEATS4, CCNK,
STX5, NDOR1, CSTF3, TUBE1, TEN1, RPL36, TEX10, SMG6, NFYC, RTF2, POLR3E, HAUS6, CTPS1, CCT6A, POTEG, LAMTOR3, TFIP11, ZNG1B, METTL1, IFITM3, TERF1, ZNF574, VMA22, LSM4, PWP1,
CHD4, CEP192, PSTK, DHFR, PHF12, SNAPC4, SMC6, PSMG2, FARSA, PFDN6, MED6, PGD, TICAM2, DNAJA3, NUP205, ORC3, EXOSC7, RPTOR, PSMD11, ATP6V1E1, TSPYL5, TSEN2, ZNF207, ACTR1A, USP8,
SNIP1, ELL, SEM1, GOLGA6L10, BRF1, LSM5, CENPA, SON, EIF1, FAM25G, SRCAP, TSG101, INTS8, TRAPPC5, TIPIN, DENR, PIK3C3, EIF4G1, CHORDC1, EMC4, ERCC2, SLC39A7, LCE1C, CMPK1, CUL1,
DCTN2, XPO5, IPO9, ANAPC5, THAP11, LTV1, PSMC4, TAF1B, NFYB, DDOST, TNNT2, YEATS2, SLC35G6, ANKRD20A2P, SETD1A, PI4KA, VPS41, SMG5, SKP1, NDUFS5, EEF1A1, RRP7A, VPS51, RMI1, ORC5,
RPS3A, RAD51D, DDX20, GBF1, TTK, AAMP, RPS15, KNTC1, SUGP1, WNK1, TPR, PNKP, EXOC5, NAA25, MRPL21, SUPV3L1, H2BC6, PPP1R2, COX7C, GALP, EFL1, HMGN2, PSMB7, NAA20, H2AC20,
XRCC2, HAUS4, TBCC, PRPF3, MED26, CHCHD1, RPS7, OR1D2, LENG8, WDR33, RFC4, TAF8, UTP23, ORC1, TRAPPC8, TRA2B, BOP1, GOSR2, ARFRP1, SLC2A1, STRIP1, NOM1, ZCRB1, SPCS3, MCM3,
KLHL11, TADA2B, TELO2, NBPF3, FEN1, NUDC, NELFA, DCTN3, TCOF1, PAF1, 729574, SNF8, GEMIN7, MLST8, PCBP1, NOL8, ANAPC1, RCL1, ATP5MF, UTP18, PPRC1, UBAP1, MCMBP, COX5A, EIF4B,
ZC3H8, DR1, MED22, PPP2R1A, OSTC, THOC5, ADSL, RPL34, DDX6, GJA3, RANBP1, KIF18A, DIS3, METAP2, MRPL43, MRPL45, RBM48, RFT1, SEC16A, NUBP1, PGAM1, DDX19A, SLX9, PCBP2, MRPL10,
CADM4, OR1E2, RGPD6, GTF2E2, MRPL4, ZNF676, MARS2, RPS2, GAK, KAT5, CEP135, CPNE7, NDUFAB1, OR1J1, SART1, CDC42, TFAP4, EIF2B4, MED21, USP7, MVD, DDX18, TTC1, ACIN1, GTF2H2C,
FNTA, NUP155, KNL1, EIF4G2, FXN, FMC1-LUC7L2, FAM86B1, RRAGA, SIN3A, SDAD1, GOLGA6L6, MRPS23, COPS8, SKP2, MIOS, HYPK, TRPM7, KIF14, SUPT20H, STIL, OR2M3, AHCY, ZNF253, ZW10, SSB,
GEMIN4, PSMD12, NUP107, PELO, PPIE, CTC1, DDX1, TARS2, MRPL57, HLA-C, OR7A10, UBR5, CBLL1, DND1, EPN3, SMNDC1, NOTCH2NLA, THOC3, ATP5F1E, GNL3, SMG7, TBC1D29P, PPIL2, TMED8, ACTR2,
STRAP, MED7, ATP6V1D, PDPK1, MAT2A, ABCF1, TOMM20, DDX51, LSM10, GMPPB, FBXO5, ZNHIT3, YY1, MMS19, MRPL12, SCAP, SMARCE1, COX17, KRTAP5-7, SPCS2, GPS1, CDC40, DSCR4, GFM1, TLN1,
POP4, MED9, MYO1H, INTS7, NOL11, GSDMA, OR7D4, NOP53, CR1L, CMTR1, NCAPH, PHAX, RRP15, RPL6, CDK2, KLC2, TADA3, TSEN54, RNPS1, DBF4, ZNG1E, TBL1XR1, DHFR2, SRP68, YTHDF2,
CFD, DIMT1, C9orf78, CLSPN, CCDC86, PLEKHG3, PYM1, CTDP1, UTP11, MTRNR2L1, GPX4, SRRT, GET1, H2BC3, CDIN1, EXOC3, HEMK2, EIF2B5, COPS2, PHC2, H2BC15, CIAPIN1, PRPF40A, ORC4, MDM4,
RPE, C19orf53, CAP1, RPL30, TMSB10, STRN, SURF6, DPH1, DNLZ, HMGCR, ZNF335, CACNB3, POLR1G, H2AZ1, LRRC37B, NUP62, OR5K2, RPL28, PTCD3, WBP1L, HAUS3, E4F1, PNPT1, USP17L5, LSM11,
STX18, DHX9, INS, YAE1, SFSWAP, DDX59, FAM32A, CYP4F11, LTB4R2, CCNB1, NPEPPS, NSMCE2, CRIPTO, THOC1, ALG1L1P, AHCYL1, RPN2, NHLRC2, VPS18, CTNNBL1, SMC5, BANP, SKIC8, GTF3C5, HOXD13,
NDC1, SF3B6, TAF5L, UBA52, NOPCHAP1, GTF2F2, DHX16, GFER, ALYREF, CHTF8, OR2T3, AATF, DICER1, CFAP20, LIN54, RAD51C, MED10, RBIS, ZNF468, GTF2A1, SARS2, WAC, USPL1, SMARCA5, PRAMEF6,
NPIPA1, TMEM258, IFT70A, STN1, TIMM9, RTRAF, MRPL34, RPP38, RPF1, GLE1, HARS2, AFG3L2, TACC3, LAMTOR4, DDX11, KANSL2, GABPB1, NKAPD1, NUDCD3, EEF1B2, PRKRIP1, SDC1, RICTOR, MED28, URB2,
HSPE1-MOB4, CNN2, VRK1, CCDC144NL, SGPP1, NR2C2AP, BDP1, MRPL39, PLA2G10, KCMF1, SEC62, ARID3A, NUDT4, BUB1, TBC1D3F, H3-3B, NAF1, MRE11, CENPT, GTF3C2, RBAK-RBAKDN, CDCA5, YJU2B, CBX1, RPS27,
EPC2, TRIP6, RREB1, MRPS14, NOL7, TAF1D, ATP1A1, GTF3C6, YBX1, TADA1, EIF2S2, CCDC59, RPS21, GOLGA6A, CPSF6, ING3, CYP2A13, MCL1, STAT5A, RPSA, METAP1, PDE4DIP, SNUPN, NOS1AP, PNN,
PPP1CB, NPAT, CD2BP2, HAMP, KRT16, ABHD17A, H2AC13, EEFSEC, WDR4, ACD, NAA35, MRPL27, ICE1, H2AX, PARN, COXFA4, C17orf58, UTP25, BRIP1, MRPL55, INTS14, VPS35, SET, ANAPC13, REV3L,
DNAJC11, KRT10, PSMD8, KRTAP10-9, SARNP, MRPS27, ATP5F1D, PTAR1, RFC1, RPL17-C18orf32, MRPS16, CENPP, TSSK4, NBEAL1, PPIA, ZNG1C, C19orf25, USP39, OR10H2, NPIPA5, RPL22L1, SSBP3, PRRC2A, CHGA, PFN1,
SEC61B, DHX36, DPY19L2, ISG20L2, SRP19, CEP55, MFN2, TIMM29, ERVW-1, SKA3, DCPS, MED19, CCDC144A, CPOX, EMC6, FNBP4, ATXN7L3, CEACAM6, GTF3C1, SEC24C, TPP2, OLFML3, CTU1, MBTD1, CTR9,
EXOSC3, MYO18A, FDPS, NIPBL, ZNF284, DRAP1, ETFB, SDHD, RPS19BP1, PDCD7, SDHAF2, NUCB1, MRPL32, NDUFB3, MRPL54, HAUS8, TFDP1, EARS2, EEF2KMT, EIF5B, NOLC1, ACLY, SPATA31A6, WDR25, VEZT,
HIRA, RGP1, PTPA, ADAT3, LSP1, CTBP2, ACACA, H2AC4, WHAMM, SNRNP40, RFFL, RAD17, H2AC12, TSLIG1, MRPL53, TRMT5, ZNF442, FIS1, AGAP5, OR4N2, ELOC, NELFCD, RNF20, TIMCC, CHMP1A,
ACTR1B, SDHC, MRPS6, ZNF254, EXOSC1, ATP5F1B, NUP35, OR4K13, CFDP1, MRPS11, RSRC2, TSEN34, ZRANB2, SPICE1, TP53RK, WRAP73, OR11H1, MRPS12, ZNHIT1, MRPS24, ZNF692, TUBA1A, SRPRB, PEAK3, ERCC3,
DDTL, POGZ, COG4, HSCB, CCDC137, CIT, RCOR1, TAF6L, KDM2A, METTL17, MRPL38, RCC1L, COG2, ZNF763, VPS33A, NELFE, MRPL49, MAX, SP2, COIL, NDUFA11, ANKRD49, PRORP, CCDC159, GOLGA6L1,
OR5H1, OR6F1, H3C13, TUBB8, SRRM4, RNF14, KANSL1, OR1J4, PARS2, EXOC4, SLC7A8, MRPS34, MTPAP, TAF13, LYZL4, ZFP69B, TMED2, ZCCHC9, BAP1, EGLN2, TPRKB, SLC25A10, TFAM, CEP85, LAMTOR2,
GTF2H3, RBM42, SLC35G3, CRLS1, NPM1, CCDC78, MRPL16, LAMTOR1, AMD1, PPIH, ZNF236, NUP50, PRDM10, GAR1, KATNB1, CHMP5, CEP68, COASY, SGO1, H2AC6, SPDYE2, UPF3A, EXOC7, KMT2D, NUMBL,
E2F6, MANF, H3-3A, TGFB1I1, MRPS25, ZNF317, CCP110, ZFR, MXRA7, SRSF10, NOC2L, SCRN2, MRPS22, OR8D1, TEDC2, ZNF629, PC, TRABD, PDK2, ISCA2, CENPS, TRMT61A, CAD, SLC9B1, SLBP,
LCN10, ZNF816-ZNF321P, KRTAP10-11, KRTAP9-9, SUGT1, BTF3L4, GOLGA8R, PCGF3, PDCD6IP, MTRNR2L8, DCTN1, NUCLEOLIN, ABCC3, MBTPS1, MRPS9, DGCR8, ITGB7, ADAM11, ZFP90, DNAJB11, MYADM, HCRTR1, KRTAP9-8, LINC03124, INTS15,
DOCK6, VPS13D, IYD, COX5B, RFWD3, PSME2, ATP6V1H, SPTLC1, MRPL36, MAPKAP1, LPA, TMX2, TAF1A, MRPL15, BTAF1, DDX46, PAPOLA, NBPF15, SRD5A3, SNAP23, YPEL5, OR2T5, H2BC21, TIMM23, MZF1,
PPIL4, NAGLU, UTP6, SLC16A5, ANKRD36, PSG8, WDR7, GOLGA8K, PRR22, HGS, PPAN-P2RY11, FKBP3, NBAS, NPIPB6, ZWINT, CSNK1A1, IRS2, NUP37, RHOQ, UGT2B11, AKIRIN2, CYFIP1, BET1, HMGB1, ARL4D,
RPL7L1, TMEM184A, UBE2C, TNNT1, PTTG1, MED18, GABPA, VPS54, PTMA, MICOS13, USP10, NSL1, UBE2Z, MSTO1, GLRX5, TAF12, OR10H1, RARRES2, PRAMEF5, UNC45A, ERAL1, HUS1, H3-5, COX11, PACS2,
DAP3, ATRIP, GRB2, OGFOD1, SPRR2G, MZT1, TRIM49C, CYC1, RARS2, RTF1, SLC4A5, GCN1, ELP4, LCE1B, SMAGP, CUL3, OR2T33, ARGFX, CTAGE9, SLC25A25, CWC25, NDUFA8, VPS52, ZSCAN20, INTS2,
SDF2, SMARCA4, YTHDC1, IFNLR1, DCTN4, SEC63, CEP295, FGF10, BRCA2, DNMT1, ARRB1, FARS2, RNF40, TUBB3, STIMATE-MUSTN1, MED1, MST1, SUMO2, TMEM97, OR2T4, SLC25A3, ERCC4, TAF4, RANBP2, VPS72,
PRCC, VPS29, COX10, TLCD1, BRPF1, UBXN4, NDUFB7, CCAR1, CWC27, THOC6, TRMT6, FTSJ3, ZC3H10, ALG1, TUBD1, H2AC18, NSMCE4A, TPPP, HK2, HSPA8, NUP54, GOLGA6B, KAT2A, CLASRP, BTF3,
PFDN1, DPPA3, DNAJA1, BTBD9, MRM2, ZNF69, MPP3, GZMH, POLRMT, PPP4R2, GPI, TMEM127, CENPE, OR4K1, FAM161B, ABT1, CWF19L2, OR3A3, TSC22D2, WDR46, PGBDF, VPS37C, KLHDC8A, FOXD4L6, GOLGA8N,
CENPC, ZNF728, CBLN1, TFB2M, SRPRA, LIN52, SAMM50, ANAPC10, HIF1AN, DDX21, ADRM1, TRNAU1AP, SRRM2, ZBTB17, CCDC43, EMC2, ATP5ME, KRTAP9-4, SEC24A, ANKRD11, MRPS5, OR8K1, ZC3H11A, SUDS3, WSCD2,
MRPL18, BHMT2, OR2C3, PSMF1, AARS2, ZFP1

Cells: D341 Med (Cancer Cell Line)
Setup: Timecourse, 21 Days
Phenotype: cell proliferation
